Organism: Homo sapiens
Source: Harmonizome dataset LINCS L1000 CMAP Signatures of Differentially Expressed Genes for Small Molecules
Set type: small molecule perturbation
Association: gene-small molecule associations by differential expression of gene following small molecule perturbation
Measurement: gene expression by L1000 assay

Increased expression (96):
- 1060P11.3
- ADA2 (adenosine deaminase 2)
- ADD3 (adducin 3)
- ADGRE5 (adhesion G protein-coupled receptor E5)
- ALB (albumin)
- ARHGEF2 (Rho/Rac guanine nucleotide exchange factor 2)
- ATF3 (activating transcription factor 3)
- C4BPA (complement component 4 binding protein alpha)
- CCL20 (C-C motif chemokine ligand 20)
- CCN2 (cellular communication network factor 2)
- CD24 (CD24 molecule)
- CDH11 (cadherin 11)
- CDKN1A (cyclin dependent kinase inhibitor 1A)
- CES1 (carboxylesterase 1)
- CHRDL1 (chordin like 1)
- CMAHP (cytidine monophospho-N-acetylneuraminic acid hydroxylase, pseudogene)
- COLEC12 (collectin subfamily member 12)
- COMP (cartilage oligomeric matrix protein)
- CP (ceruloplasmin)
- CRABP2 (cellular retinoic acid binding protein 2)
- CSRP2 (cysteine and glycine rich protein 2)
- CYP1B1 (cytochrome P450 family 1 subfamily B member 1)
- CYP2B7P (cytochrome P450 family 2 subfamily B member 7, pseudogene)
- DHRS2 (dehydrogenase/reductase 2)
- EDNRA (endothelin receptor type A)
- EGFL6 (EGF like domain multiple 6)
- ELF3 (E74 like ETS transcription factor 3)
- EPAS1 (endothelial PAS domain protein 1)
- EYA1 (EYA transcriptional coactivator and phosphatase 1)
- EZR (ezrin)
- FGB (fibrinogen beta chain)
- FGG (fibrinogen gamma chain)
- FHL1 (four and a half LIM domains 1)
- GGH (gamma-glutamyl hydrolase)
- H2BC5 (H2B clustered histone 5)
- HOXC10 (homeobox C10)
- HSD17B11 (hydroxysteroid 17-beta dehydrogenase 11)
- ID1 (inhibitor of DNA binding 1)
- IER3 (immediate early response 3)
- IGF2BP3 (insulin like growth factor 2 mRNA binding protein 3)
- ITGA4 (integrin subunit alpha 4)
- ITGBL1 (integrin subunit beta like 1)
- JCHAIN (joining chain of multimeric IgA and IgM)
- KCNMA1 (potassium calcium-activated channel subfamily M alpha 1)
- KMO (kynurenine 3-monooxygenase)
- KRT18 (keratin 18)
- KRT19 (keratin 19)
- LAPTM4B (lysosomal protein transmembrane 4 beta)
- LEF1 (lymphoid enhancer binding factor 1)
- LGALS3BP (galectin 3 binding protein)
- LXN (latexin)
- MAP2K6 (mitogen-activated protein kinase kinase 6)
- MGP (matrix Gla protein)
- MLF1 (myeloid leukemia factor 1)
- MLLT11 (MLLT11 transcription factor 7 cofactor)
- NELL2 (neural EGFL like 2)
- NPTX2 (neuronal pentraxin 2)
- NTS (neurotensin)
- OPN3 (opsin 3)
- PBX1 (PBX homeobox 1)
- PEG10 (paternally expressed 10)
- PFKM (phosphofructokinase, muscle)
- PFN2 (profilin 2)
- PIR (pirin)
- PLA2G2A (phospholipase A2 group IIA)
- PNKP (polynucleotide kinase 3'-phosphatase)
- PON2 (paraoxonase 2)
- PTGIS (prostaglandin I2 synthase)
- PTN (pleiotrophin)
- RBP4 (retinol binding protein 4)
- REEP1 (receptor accessory protein 1)
- RPL38 (ribosomal protein L38)
- SCD (stearoyl-CoA desaturase)
- SCGB1A1 (secretoglobin family 1A member 1)
- SELENBP1 (selenium binding protein 1)
- SEMA3C (semaphorin 3C)
- SERPINA1 (serpin family A member 1)
- SFRP4 (secreted frizzled related protein 4)
- SLC7A8 (solute carrier family 7 member 8)
- SPON1 (spondin 1)
- STON1 (stonin 1)
- SYT1 (synaptotagmin 1)
- TAC1 (tachykinin precursor 1)
- TFAP2A (transcription factor AP-2 alpha)
- TFPI2 (tissue factor pathway inhibitor 2)
- TM4SF1 (transmembrane 4 L six family member 1)
- TPD52L1 (TPD52 like 1)
- TRIM2 (tripartite motif containing 2)
- TSPAN6 (tetraspanin 6)
- TUBB2B (tubulin beta 2B class IIb)
- VAMP1 (vesicle associated membrane protein 1)
- VCAN (versican)
- VTCN1 (V-set domain containing T cell activation inhibitor 1)
- WFDC2 (WAP four-disulfide core domain 2)
- WIF1 (Wnt inhibitory factor 1)
- WWTR1 (WW domain containing transcription regulator 1)

Decreased expression (26):
- PPIF (peptidylprolyl isomerase F)
- SPRR1A (small proline rich protein 1A)
- TNFSF10 (TNF superfamily member 10)
- F3 (coagulation factor III, tissue factor)
- MT1X (metallothionein 1X)
- RPS4Y1 (ribosomal protein S4 Y-linked 1)
- RRP15 (ribosomal RNA processing 15 homolog)
- NOP16 (NOP16 nucleolar protein)
- GALNT3 (polypeptide N-acetylgalactosaminyltransferase 3)
- GABPB1 (GA binding protein transcription factor subunit beta 1)
- MRPS2 (mitochondrial ribosomal protein S2)
- CXCL13 (C-X-C motif chemokine ligand 13)
- PWP1 (PWP1 homolog, endonuclein)
- LMO4 (LIM domain only 4)
- TLCD3A (TLC domain containing 3A)
- JADE2 (jade family PHD finger 2)
- EXOSC4 (exosome component 4)
- CLTB (clathrin light chain B)
- ZNF593 (zinc finger protein 593)
- SLC7A1 (solute carrier family 7 member 1)
- DDX3Y (DEAD-box helicase 3 Y-linked)
- PDGFA (platelet derived growth factor subunit A)
- BICD2 (BICD cargo adaptor 2)
- SPRR1B (small proline rich protein 1B)
- MGAT2 (alpha-1,6-mannosyl-glycoprotein 2-beta-N-acetylglucosaminyltransferase)
- CA2 (carbonic anhydrase 2)

Set: BRD-K45044657_-666_MCF7_6.0_h_10.0_um
